# CPC013 PC3 24H-s1053-10.0

Organism: Homo sapiens
Source: Enrichr library LINCS L1000 Chem Pert
Set type: genes differentially expressed after treatment with a drug or compound
Resource: https://clue.io/

Up-regulated or higher (64):
PGM1 APOE CCKAR BBIP1 ARHGEF6 GCAT CCHCR1 DMTN HLA-DRA MCTP1 EPHX2 IGFBP1 ETV2 RENBP REEP5 DPM2 EDEM3 ADARB1 APMAP RPAIN DKK3 ARHGAP11A PTK2B CEP85 NOX4
WASHC4 ADCK2 HTR5A CDKN2D CALD1 ALDH3A1 DLEC1 CMAS FMO2 ADCYAP1 AKR1C2 EDA FEZ2 CORO1A PKP3 GNAI3 DNMT3L ARHGEF18 CASKIN2 CTAGE11P RNF19A DDX52 ATP9B HADHA ACTG1
CD8B DCAF11 SLC5A6 CALU CUL5 DAPK1 ELK1 CAPRIN1 DPT CIB2 GYS1 DHRS12 CAPN10 APPBP2

Down-regulated or lower (32):
ACTR5, AMH, ASXL2, ATP8B4, B3GALT1, BBIP1, BLTP1, BMP7, CARD10, CASP3, DEGS1, DNASE1L1, EBAG9, ESRRA, FCMR, FERMT2, GAPDH, GIPC1, IARS2, IFT81, JMJD6, MAPKAPK2, MYO1F, OXCT1, RECK,
RFX5, SH3BP5, SOX11, TIMM17B, TMA16, TMCO1, ZC2HC1C
